# Docetaxel (Trihydrate)_BT-474

Organism: Homo sapiens
Source: Harmonizome dataset Tahoe Therapeutics Tahoe 100M Perturbation Atlas
Set type: drug perturbation
Association: gene-drug perturbation associations by differential expression of gene following drug perturbation
Measurement: gene expression by RNA-seq

Docetaxel (Trihydrate) perturbation in BT-474 cell line (Tahoe Therapeutics)

Increased expression (100):
- PTMA (prothymosin alpha)
- HSP90AA1 (heat shock protein 90 alpha family class A member 1)
- CALM2 (calmodulin 2)
- NTN4 (netrin 4)
- SLC38A1 (solute carrier family 38 member 1)
- S100A8 (S100 calcium binding protein A8)
- PLCB1 (phospholipase C beta 1)
- CEMIP (cell migration inducing hyaluronidase 1)
- TMSB4X (thymosin beta 4 X-linked)
- PIK3R3 (phosphoinositide-3-kinase regulatory subunit 3)
- USP53 (ubiquitin specific peptidase 53)
- ERBB2 (erb-b2 receptor tyrosine kinase 2)
- ELF3 (E74 like ETS transcription factor 3)
- SERPINB3 (serpin family B member 3)
- SET (SET nuclear proto-oncogene)
- KAZN (kazrin, periplakin interacting protein)
- BCAS1 (brain enriched myelin associated protein 1)
- KLF6 (KLF transcription factor 6)
- CYP1B1 (cytochrome P450 family 1 subfamily B member 1)
- NPM1 (nucleophosmin 1)
- PDCD5 (programmed cell death 5)
- FUS (FUS DNA/RNA binding protein)
- HSPA5 (heat shock protein family A (Hsp70) member 5)
- RPS6 (ribosomal protein S6)
- TCEA2 (transcription elongation factor A2)
- NUCKS1 (nuclear casein kinase and cyclin dependent kinase substrate 1)
- FLNA (filamin A)
- HMGN2 (high mobility group nucleosomal binding domain 2)
- THSD4 (thrombospondin type 1 domain containing 4)
- GRHL1 (grainyhead like transcription factor 1)
- NAP1L1 (nucleosome assembly protein 1 like 1)
- STAT3 (signal transducer and activator of transcription 3)
- RARRES1 (retinoic acid receptor responder 1)
- PPFIBP1 (PPFIB scaffold protein 1)
- TXNRD1 (thioredoxin reductase 1)
- QKI (QKI, KH domain containing RNA binding)
- CFB (complement factor B)
- HDGF (heparin binding growth factor)
- HNRNPU (heterogeneous nuclear ribonucleoprotein U)
- GPC6 (glypican 6)
- RNF114 (ring finger protein 114)
- ELL2 (elongation factor for RNA polymerase II 2)
- IFIT2 (interferon induced protein with tetratricopeptide repeats 2)
- ITGA2 (integrin subunit alpha 2)
- AKAP8L (A-kinase anchoring protein 8 like)
- ARL6IP1 (ARL6 interacting reticulophagy regulator 1)
- PLEC (plectin)
- PABPN1 (poly(A) binding protein nuclear 1)
- ANKRD30A (ankyrin repeat domain 30A)
- CALR (calreticulin)
- PPA1 (inorganic pyrophosphatase 1)
- CNTNAP2 (contactin associated protein 2)
- MT2A (metallothionein 2A)
- STARD3 (StAR related lipid transfer domain containing 3)
- ANKRD36C (ankyrin repeat domain 36C)
- MARCKS (myristoylated alanine rich protein kinase C substrate)
- SRCIN1 (SRC kinase signaling inhibitor 1)
- NFE2L1 (NFE2 like bZIP transcription factor 1)
- WDR43 (WD repeat domain 43)
- RPL26 (ribosomal protein L26)
- EEF1A1 (eukaryotic translation elongation factor 1 alpha 1)
- EIF2S2 (eukaryotic translation initiation factor 2 subunit beta)
- FGB (fibrinogen beta chain)
- AKAP12 (A-kinase anchoring protein 12)
- XRCC6 (X-ray repair cross complementing 6)
- INSR (insulin receptor)
- S100A7 (S100 calcium binding protein A7)
- BASP1 (brain abundant membrane attached signal protein 1)
- DYNLL2 (dynein light chain LC8-type 2)
- STAU1 (staufen double-stranded RNA binding protein 1)
- ERGIC1 (endoplasmic reticulum-golgi intermediate compartment 1)
- IFNGR1 (interferon gamma receptor 1)
- PCCA (propionyl-CoA carboxylase subunit alpha)
- NALF1 (NALCN channel auxiliary factor 1)
- PDAP1 (PDGFA associated protein 1)
- PTP4A2 (protein tyrosine phosphatase 4A2)
- TIGAR (TP53 induced glycolysis regulatory phosphatase)
- TBX3 (T-box transcription factor 3)
- RPL7A (ribosomal protein L7a)
- ALDH3B2 (aldehyde dehydrogenase 3 family member B2)
- CASC3 (CASC3 exon junction complex subunit)
- TM4SF1 (transmembrane 4 L six family member 1)
- NUB1 (negative regulator of ubiquitin like proteins 1)
- SERPINB4 (serpin family B member 4)
- LRP1B (LDL receptor related protein 1B)
- THRAP3 (thyroid hormone receptor associated protein 3)
- NEK6 (NIMA related kinase 6)
- ANTXR2 (ANTXR cell adhesion molecule 2)
- DNAJC16 (DnaJ heat shock protein family (Hsp40) member C16)
- YARS1 (tyrosyl-tRNA synthetase 1)
- XBP1 (X-box binding protein 1)
- KAT6A (lysine acetyltransferase 6A)
- BCL2L1 (BCL2 like 1)
- SREK1 (splicing regulatory glutamic acid and lysine rich protein 1)
- NDUFV1 (NADH:ubiquinone oxidoreductase core subunit V1)
- BAZ1A (bromodomain adjacent to zinc finger domain 1A)
- COL12A1 (collagen type XII alpha 1 chain)
- GDPD1 (glycerophosphodiester phosphodiesterase domain containing 1)
- BICRA (BRD4 interacting chromatin remodeling complex associated protein)
- ICAM1 (intercellular adhesion molecule 1)

Decreased expression (100):
- ZMYND8 (zinc finger MYND-type containing 8)
- GAPDH (glyceraldehyde-3-phosphate dehydrogenase)
- RPL19 (ribosomal protein L19)
- FBXL20 (F-box and leucine rich repeat protein 20)
- RPL23 (ribosomal protein L23)
- ITCH (itchy E3 ubiquitin protein ligase)
- VMP1 (vacuole membrane protein 1)
- NDRG1 (N-myc downstream regulated 1)
- LASP1 (LIM and SH3 protein 1)
- ACACA (acetyl-CoA carboxylase alpha)
- ENO1 (enolase 1)
- DTNA (dystrobrevin alpha)
- NCOA6 (nuclear receptor coactivator 6)
- CLTC (clathrin heavy chain)
- POTEF (POTE ankyrin domain family member F)
- AGAP1 (ArfGAP with GTPase domain, ankyrin repeat and PH domain 1)
- SBF2 (SET binding factor 2)
- HMGCS1 (3-hydroxy-3-methylglutaryl-CoA synthase 1)
- CEP250 (centrosomal protein 250)
- ARIH1 (ariadne RBR E3 ubiquitin protein ligase 1)
- SERPINA3 (serpin family A member 3)
- PTPRK (protein tyrosine phosphatase receptor type K)
- PTK2 (protein tyrosine kinase 2)
- ERO1A (endoplasmic reticulum oxidoreductase 1 alpha)
- RAB22A (RAB22A, member RAS oncogene family)
- FTH1 (ferritin heavy chain 1)
- LIMCH1 (LIM and calponin homology domains 1)
- CDK12 (cyclin dependent kinase 12)
- ACTG1 (actin gamma 1)
- LDHA (lactate dehydrogenase A)
- EGFR (epidermal growth factor receptor)
- P4HA1 (prolyl 4-hydroxylase subunit alpha 1)
- IFI6 (interferon alpha inducible protein 6)
- TMEM123 (transmembrane protein 123)
- ADNP (activity dependent neuroprotector homeobox)
- YWHAZ (tyrosine 3-monooxygenase/tryptophan 5-monooxygenase activation protein zeta)
- LPP (LIM domain containing preferred translocation partner in lipoma)
- RAB7A (RAB7A, member RAS oncogene family)
- KMT2C (lysine methyltransferase 2C)
- VEGFA (vascular endothelial growth factor A)
- VAPB (VAMP associated protein B and C)
- TBL1XR1 (TBL1X/Y related 1)
- RPL35A (ribosomal protein L35a)
- MLLT6 (MLLT6, PHD finger containing)
- GRB10 (growth factor receptor bound protein 10)
- TPD52 (tumor protein D52)
- NF1 (neurofibromin 1)
- PABPC1 (poly(A) binding protein cytoplasmic 1)
- PKM (pyruvate kinase M1/2)
- LOC112694756 (uncharaterized LOC112694756)
- MCL1 (MCL1 apoptosis regulator, BCL2 family member)
- LRRFIP1 (LRR binding FLII interacting protein 1)
- PRRC2B (proline rich coiled-coil 2B)
- ASPH (aspartate beta-hydroxylase)
- TMEM165 (transmembrane protein 165)
- PRRC2C (proline rich coiled-coil 2C)
- SCD (stearoyl-CoA desaturase)
- WAC (WW domain containing adaptor with coiled-coil)
- CTNNA1 (catenin alpha 1)
- KDM5B (lysine demethylase 5B)
- KDM2A (lysine demethylase 2A)
- DENND1A (DENN domain containing 1A)
- ESYT2 (extended synaptotagmin 2)
- CCNY (cyclin Y)
- GMDS (GDP-mannose 4,6-dehydratase)
- NCOA3 (nuclear receptor coactivator 3)
- ATXN1 (ataxin 1)
- KMT5B (lysine methyltransferase 5B)
- ZNF148 (zinc finger protein 148)
- RPS3 (ribosomal protein S3)
- ZC3H11A (zinc finger CCCH-type containing 11A)
- P4HB (prolyl 4-hydroxylase subunit beta)
- DLG1 (discs large MAGUK scaffold protein 1)
- ZNF652 (zinc finger protein 652)
- ZNF292 (zinc finger protein 292)
- MIPOL1 (mirror-image polydactyly 1)
- EHMT1 (euchromatic histone lysine methyltransferase 1)
- TMCC1 (transmembrane and coiled-coil domain family 1)
- GSK3B (glycogen synthase kinase 3 beta)
- ACSS2 (acyl-CoA synthetase short chain family member 2)
- RIMS2 (regulating synaptic membrane exocytosis 2)
- MMP24OS (MMP24 opposite strand)
- KDM7A (lysine demethylase 7A)
- ANKRD17 (ankyrin repeat domain 17)
- USP34 (ubiquitin specific peptidase 34)
- APPBP2 (amyloid beta precursor protein binding protein 2)
- WSB1 (WD repeat and SOCS box containing 1)
- TPI1 (triosephosphate isomerase 1)
- RAD51B (RAD51 paralog B)
- FAM13A (family with sequence similarity 13 member A)
- TMTC2 (transmembrane O-mannosyltransferase targeting cadherins 2)
- CBFA2T2 (CBFA2/RUNX1 partner transcriptional co-repressor 2)
- AFF1 (ALF transcription elongation factor 1)
- ZBTB20 (zinc finger and BTB domain containing 20)
- RAB6A (RAB6A, member RAS oncogene family)
- TBL1X (transducin beta like 1 X-linked)
- ATP8B1 (ATPase phospholipid transporting 8B1)
- CALM1 (calmodulin 1)
- PAWR (pro-apoptotic WT1 regulator)
- ZFAND3 (zinc finger AN1-type containing 3)
